# CPC014 VCAP 24H-s1118-10.0

Organism: Homo sapiens
Source: Enrichr library LINCS L1000 Chem Pert
Set type: genes differentially expressed after treatment with a drug or compound
Resource: https://clue.io/

Up-regulated or higher (60):
- PLXNB1 (plexin B1)
- SRC (SRC proto-oncogene, non-receptor tyrosine kinase)
- SOX11 (SRY-box transcription factor 11)
- PLVAP (plasmalemma vesicle associated protein)
- SLC38A6 (solute carrier family 38 member 6)
- ERC2 (ELKS/RAB6-interacting/CAST family member 2)
- ARID5A (AT-rich interaction domain 5A)
- ACTB (actin beta)
- C2CD5 (C2 calcium dependent domain containing 5)
- SNAPC3 (small nuclear RNA activating complex polypeptide 3)
- ARHGAP22 (Rho GTPase activating protein 22)
- PLXNA1 (plexin A1)
- HTR3A (5-hydroxytryptamine receptor 3A)
- DBH (dopamine beta-hydroxylase)
- PPARG (peroxisome proliferator activated receptor gamma)
- SQLE (squalene epoxidase)
- SSTR3 (somatostatin receptor 3)
- NPR2 (natriuretic peptide receptor 2)
- RPL18 (ribosomal protein L18)
- SRPK3 (SRSF protein kinase 3)
- SIKE1 (suppressor of IKBKE 1)
- GYG2 (glycogenin 2)
- PLXDC1 (plexin domain containing 1)
- GRID2 (glutamate ionotropic receptor delta type subunit 2)
- CYP2W1 (cytochrome P450 family 2 subfamily W member 1)
- PLSCR2 (phospholipid scramblase 2)
- WASHC3 (WASH complex subunit 3)
- NQO2 (N-ribosyldihydronicotinamide:quinone dehydrogenase 2)
- ATP2C1 (ATPase secretory pathway Ca2+ transporting 1)
- RRP8 (ribosomal RNA processing 8)
- ADH5 (alcohol dehydrogenase 5 (class III), chi polypeptide)
- C5 (complement C5)
- RFPL2 (ret finger protein like 2)
- ZSWIM1 (zinc finger SWIM-type containing 1)
- RNASEH2A (ribonuclease H2 subunit A)
- SKIC2 (SKI2 subunit of superkiller complex)
- SLC29A1 (solute carrier family 29 member 1 (Augustine blood group))
- STXBP2 (syntaxin binding protein 2)
- AKT1 (AKT serine/threonine kinase 1)
- PTK2B (protein tyrosine kinase 2 beta)
- RBM15B (RNA binding motif protein 15B)
- SPPL2B (signal peptide peptidase like 2B)
- SLC3A2 (solute carrier family 3 member 2)
- SPINK2 (serine peptidase inhibitor Kazal type 2)
- SLC38A7 (solute carrier family 38 member 7)
- CEP72 (centrosomal protein 72)
- SERPINB3 (serpin family B member 3)
- RIMS2 (regulating synaptic membrane exocytosis 2)
- CCKAR (cholecystokinin A receptor)
- CLOCK (clock circadian regulator)
- SLC30A10 (solute carrier family 30 member 10)
- SOD2 (superoxide dismutase 2)
- SLC22A1 (solute carrier family 22 member 1)
- ATP5MJ (ATP synthase membrane subunit j)
- NPY (neuropeptide Y)
- POLR3F (RNA polymerase III subunit F)
- SRGN (serglycin)
- CDKN2D (cyclin dependent kinase inhibitor 2D)
- SNCA (synuclein alpha)
- PODXL (podocalyxin like)

Down-regulated or lower (18):
- NAXD (NAD(P)HX dehydratase)
- BRCA2 (BRCA2 DNA repair associated)
- ATP6V0A1 (ATPase H+ transporting V0 subunit a1)
- CIB2 (calcium and integrin binding family member 2)
- GNB5 (G protein subunit beta 5)
- EP400 (E1A binding protein p400)
- CA12 (carbonic anhydrase 12)
- CBFA2T2 (CBFA2/RUNX1 partner transcriptional co-repressor 2)
- APOC4 (apolipoprotein C4)
- ASGR2 (asialoglycoprotein receptor 2)
- NOTCH1 (notch receptor 1)
- GMDS (GDP-mannose 4,6-dehydratase)
- CHRDL1 (chordin like 1)
- OXCT1 (3-oxoacid CoA-transferase 1)
- BATF (basic leucine zipper ATF-like transcription factor)
- DSG2 (desmoglein 2)
- ARHGAP28 (Rho GTPase activating protein 28)
- P4HA2 (prolyl 4-hydroxylase subunit alpha 2)
